Set: RAN-02
Species: Homo sapiens
Database: Enrichr library LINCS L1000 Chem Pert Consensus Sigs
Set type: genes differentially expressed after treatment with a drug or compound
Resource: https://maayanlab.cloud/sigcom-lincs/#/Download

Up-regulated or higher (246):
PDGFC PLAGL1 SORBS1 FNBP1 PCOLCE2 CX3CL1 KRT17 CILP MFAP4 FOLR1 SLC39A4 MYH11 CDC42EP4 RBP1 SLPI SCGB1D2 PRKCB ALOX5 ANP32B ACTG2 RASL12 PRSS21 PYCARD MGP RRS1
CCDC28B SELENOW TACSTD2 KCNH2 STUB1 STK10 AKR1B10 GNA15 PDE4A JAM3 SFRP1 KRT19 ANKRD6 FAM120A INAVA KPNA2 HSPB8 ANO1 IPO13 KLHL21 MGLL MGST2 DLK1 COL15A1 MFHAS1
PNMA1 TNFAIP3 C3 IGFBP5 CXCL1 EXT2 RPS4Y1 PODXL ACTA2 LPAR6 SPTSSA VLDLR DDX42 GPX3 ITGA5 COCH CHMP4A AFP KIT SERPINB2 CDC45 TGM3 ERBB4 LGALS3BP ALDH1A2
VPS28 FJX1 G0S2 FST SMTN CALML3 GREB1 HCLS1 ALDH9A1 SMAD1 TMEM176B CUEDC1 CLDN10 SFN LCN2 WFDC2 ANXA6 CSNK2A1 CLEC11A WWTR1 DMD AMZ2 HGSNAT FCGBP CSRP1
HSPA2 COL16A1 MUC16 DEFB1 HBZ KLK11 RNF167 IL1RAP CNN1 BEX4 IL27RA CORO1A PLK1 COL1A2 KLK8 SYNM PLN AMPD3 EPN2 COL4A5 ANXA1 NHERF1 KLK5 DES ID4
PKP1 RAB40B APOBEC3G BTBD3 PDZK1IP1 PTP4A3 OLFM1 KRT14 CANT1 VWA5A SPRR3 APOBEC3B CYBA MMP11 FILIP1L PLCXD1 GPRC5B CWH43 TCF21 PCNA THAP11 SPON1 FOSB LTF MMP7
ARMCX2 PLCB1 KRT5 AOC3 CEACAM1 POLG2 MDK KRT15 TSPAN7 RHCG MAOB COL3A1 CD207 FERMT1 DDX39A COL4A6 PEG3 GAS6 WFDC1 SERPINE2 CA12 KCNMB1 QPRT CDH16 TIMM9
IL17RB FGFBP1 SMARCD3 AEBP1 CRYAB AOC1 TFPI2 PAEP CCL20 COG2 FAM149A PALLD MEIS1 CRCT1 TAGLN CDC25A MAPKAPK3 TRIM14 DHRS2 LY6D CDK1 GSTM3 GALNT14 FRZB NES
A2M PDE9A RBM47 PRAME STEAP1 AGR2 CX3CR1 APOD ALOX5AP DCT KLK6 GALNT6 RGS10 AREG OXTR ITM2A ALDH3B2 PDLIM3 ZDHHC6 CISD1 LAD1 TMEM176A STAR NID1 SSPN
TNS1 NIPSNAP2 S100A7 PHKA1 SELPLG ARHGDIB EEF1D ATP2B4 NACC2 SRPX NID2 TATDN2 NEIL3 PLAT TNIP1 ADA2 LMOD1 MTMR11 IL1B SPRR1B KLK10

Down-regulated or lower (248):
AADAC, ABHD2, ABLIM1, ACKR3, ACSL1, ADAMDEC1, ADH1C, ADIRF, AHCYL1, AHR, AIM2, ALCAM, ALPL, ANKRD28, ANKS1A, ANOS1, AP3S1, APBB2, APCS, APLP2, APMAP, AQP9, ARAP2, ARID4B, ASXL2,
ATP1B1, ATP6V0E2, ATP8A1, AUTS2, BACE2, BANK1, BASP1, BCL6, BEX3, BLNK, BTG1, C9, CAST, CD19, CD72, CD9, CDK19, CEMIP, CHEK1, CHI3L1, CHIC2, CHN1, CHP1, CLU, COL11A1,
COLEC12, CRAT, CRP, CSAD, CSF2RB, CTBP2, CXADR, CXCL13, CXCL9, CYB5A, CYP2C8, CYP39A1, CYP4A11, DAP, DAXX, DDIT4, DEK, DHCR24, DHRS3, DNAJA3, DNAJC6, DOP1B, DST, DUOX2, EDEM1,
ELL2, ELOVL5, ENO2, ENPP1, ENPP2, EPB41L4B, EPHA3, EPHB2, ETNPPL, ETS2, F5, F9, FADS3, FASN, FBP1, FCGR3B, FGFR2, FKBP11, FMO3, FOXO1, FPR1, FSD1, FZD6, GATA6, GBP2,
GC, GLRX, GLS2, GNAS, GNMT, GPC4, GRB7, GREM1, GSN, GSTA1, GZMB, HBP1, HERPUD1, HMGCS2, HMOX1, HPR, HSPA6, HYOU1, ID1, ID3, IER3, IFI27, IFI6, IFIT2, IFIT3,
IL18, INSIG1, IRF7, IRS2, KCNJ2, KLRB1, KLRK1, KRT18, LEF1, LIMCH1, LOX, LOXL2, LZTFL1, MAMLD1, MAP7, MARCKS, MCTP1, MDFIC, MFAP3L, MIA3, MME, MMP12, MMP9, MORC4, MRPS30,
MS4A1, MSANTD2, MT1E, MT1F, MT1M, MT1X, MT2A, MTCL1, MX1, MYO1B, MYO5C, NAT2, NDRG4, NEBL, NKX2-1, NNMT, NR1D2, NUPR1, P4HTM, PAWR, PAX5, PCDH9, PDE8B, PDLIM1, PDZD8,
PGM3, PHACTR2, PIN1, PLA2G2A, PLCB3, PLK2, PLS3, PON2, PON3, POU2AF1, PPBP, PRF1, PSAP, PSAT1, PTPRD, PXDC1, PXMP2, REEP1, REL, RETREG1, RFNG, RGS1, RGS13, RIPOR2, RNF128,
RTN1, S100A10, SAT1, SDS, SEL1L3, SERPINI1, SFTPB, SFTPC, SLC22A1, SLC25A37, SLC2A2, SLC38A1, SLC38A2, SLC75A1, SLCO1B3, SMYD2, SNX10, SP140, SPOCK1, STAU1, SULT2A1, SYBU, SYT1, TCL1A, TDO2,
TENM1, TENM3, TFEC, TGIF1, TLR4, TM4SF4, TMEM14A, TPBG, TPD52, TPD52L1, TPST2, TRIM36, TSC22D2, TSPAN13, TWIST1, UGT2B4, VDAC1, VPREB3, ZBTB38, ZMAT3, ZNF586, ZNF587, ZNF91
